Organism: Homo sapiens
Source: Enrichr library LINCS L1000 Chem Pert
Set type: genes differentially expressed after treatment with a drug or compound
Resource: https://clue.io/

Up-regulated or higher (109):
- CEP104 (centrosomal protein 104)
- DLG3 (discs large MAGUK scaffold protein 3)
- FNBP1 (formin binding protein 1)
- ITGB2 (integrin subunit beta 2)
- PLXNA1 (plexin A1)
- EN1 (engrailed homeobox 1)
- WSB2 (WD repeat and SOCS box containing 2)
- ARHGAP35 (Rho GTPase activating protein 35)
- CACNA1I (calcium voltage-gated channel subunit alpha1 I)
- GNAQ (G protein subunit alpha q)
- EDA2R (ectodysplasin A2 receptor)
- C11orf71 (chromosome 11 open reading frame 71)
- ZNF512B (zinc finger protein 512B)
- HNF4G (hepatocyte nuclear factor 4 gamma)
- ISOC1 (isochorismatase domain containing 1)
- MELK (maternal embryonic leucine zipper kinase)
- NOP14-AS1 (NOP14 antisense RNA 1)
- BBX (BBX high mobility group box domain containing)
- H2AC11 (H2A clustered histone 11)
- C6orf62 (chromosome 6 open reading frame 62)
- UBE2C (ubiquitin conjugating enzyme E2 C)
- DSG2 (desmoglein 2)
- PRLH (prolactin releasing hormone)
- FOXJ3 (forkhead box J3)
- C5 (complement C5)
- ZNF586 (zinc finger protein 586)
- ANGPTL2 (angiopoietin like 2)
- APOE (apolipoprotein E)
- BHLHE40 (basic helix-loop-helix family member e40)
- PNLIPRP2 (pancreatic lipase related protein 2 (gene/pseudogene))
- ETV5 (ETS variant transcription factor 5)
- GNRHR (gonadotropin releasing hormone receptor)
- GYPA (glycophorin A (MNS blood group))
- PPP1R14B (protein phosphatase 1 regulatory inhibitor subunit 14B)
- SIKE1 (suppressor of IKBKE 1)
- GADD45A (growth arrest and DNA damage inducible alpha)
- PLCB3 (phospholipase C beta 3)
- ARHGAP33 (Rho GTPase activating protein 33)
- SSTR3 (somatostatin receptor 3)
- NREP (neuronal regeneration related protein)
- UBE3B (ubiquitin protein ligase E3B)
- NOP16 (NOP16 nucleolar protein)
- RPL18 (ribosomal protein L18)
- AURKA (aurora kinase A)
- RPA1 (replication protein A1)
- HSP90B1 (heat shock protein 90 beta family member 1)
- NUFIP1 (nuclear FMR1 interacting protein 1)
- ZNF91 (zinc finger protein 91)
- HSPH1 (heat shock protein family H (Hsp110) member 1)
- LAP3 (leucine aminopeptidase 3)
- RNF167 (ring finger protein 167)
- PLXDC1 (plexin domain containing 1)
- REEP4 (receptor accessory protein 4)
- VAMP2 (vesicle associated membrane protein 2)
- KCNA2 (potassium voltage-gated channel subfamily A member 2)
- REG1CP (regenerating family member 1 gamma, pseudogene)
- SLC3A2 (solute carrier family 3 member 2)
- RFX1 (regulatory factor X1)
- KLHL21 (kelch like family member 21)
- GTF2E2 (general transcription factor IIE subunit 2)
- NOX4 (NADPH oxidase 4)
- PRCP (prolylcarboxypeptidase)
- RFPL2 (ret finger protein like 2)
- CD44 (CD44 molecule (IN blood group))
- KIF5C (kinesin family member 5C)
- ZW10 (zw10 kinetochore protein)
- SOX11 (SRY-box transcription factor 11)
- HEMK1 (HemK methyltransferase 1, mitochondrial release factors N(5)-glutamine)
- ENTREP3 (endosomal transmembrane epsin interactor 3)
- CNTN1 (contactin 1)
- ACO2 (aconitase 2)
- ITGA10 (integrin subunit alpha 10)
- CALM3 (calmodulin 3)
- HSPA1A (heat shock protein family A (Hsp70) member 1A)
- HADHA (hydroxyacyl-CoA dehydrogenase trifunctional multienzyme complex subunit alpha)
- AP1S1 (adaptor related protein complex 1 subunit sigma 1)
- KRT31 (keratin 31)
- DSN1 (DSN1 component of MIS12 kinetochore complex)
- RER1 (retention in endoplasmic reticulum sorting receptor 1)
- DERA (deoxyribose-phosphate aldolase)
- LOX (lysyl oxidase)
- CCDC59 (coiled-coil domain containing 59)
- PHGDH (phosphoglycerate dehydrogenase)
- ZMIZ1 (zinc finger MIZ-type containing 1)
- GRIK1 (glutamate ionotropic receptor kainate type subunit 1)
- GPR107 (G protein-coupled receptor 107)
- ANXA2P2 (annexin A2 pseudogene 2)
- CALU (calumenin)
- BSPRY (B-box and SPRY domain containing)
- BCL7A (BAF chromatin remodeling complex subunit BCL7A)
- WNT7A (Wnt family member 7A)
- SLC22A1 (solute carrier family 22 member 1)
- DISC1 (DISC1 scaffold protein)
- RREB1 (ras responsive element binding protein 1)
- PTK2B (protein tyrosine kinase 2 beta)
- REEP5 (receptor accessory protein 5)
- PKIG (cAMP-dependent protein kinase inhibitor gamma)
- IGHM (immunoglobulin heavy constant mu)
- ATP2A3 (ATPase sarcoplasmic/endoplasmic reticulum Ca2+ transporting 3)
- PFKL (phosphofructokinase, liver type)
- CCL25 (C-C motif chemokine ligand 25)
- BATF (basic leucine zipper ATF-like transcription factor)
- TGFB2 (transforming growth factor beta 2)
- DICER1 (dicer 1, ribonuclease III)
- RGS5 (regulator of G protein signaling 5)
- SLC27A3 (solute carrier family 27 member 3)
- TMCO1 (transmembrane and coiled-coil domains 1)
- NPEPL1 (aminopeptidase like 1)
- PKLR (pyruvate kinase L/R)

Down-regulated or lower (47):
ABCC8 ADAM28 ADRB3 AGPAT1 ALOX5AP APC2 ARID5B ARTN ASMT ASPN ATXN10 B4GALNT1 BBS10 BCR BHLHE40 BMP3 CARMIL1 CASKIN2 CEP97 CHRNG CLDN7 COCH COL6A2 CYP2A7 CYP51A1
DLEC1 DSP DTNB EGFR ELK4 IGF2R IGSF3 JMJD6 KEAP1 KRT5 LPGAT1 LSM14A LYRM1 MFSD1 NRF1 OXCT1 PDE4DIP PHKB SHTN1 TLE6 USP14 ZC3H7B

Gene list: CPC006 T3M10 6H-manumycin a-10.0
